Gene list: GSTA2
Species: Homo sapiens
Database: Harmonizome dataset LINCS L1000 CMAP CRISPR Knockout Consensus Signatures
Description: glutathione S-transferase alpha 2. Cytosolic and membrane-bound forms of glutathione S-transferase are encoded by two distinct supergene families. These enzymes function in the detoxification of electrophilic compounds, including carcinogens, therapeutic drugs, environmental toxins and products of oxidative stress, by conjugation with glutathione. The genes encoding these enzymes are known to be highly polymorphic. These genetic variations can change an individual's susceptibility to carcinogens and toxins as well as affect the toxicity and efficacy of some drugs. At present, eight distinct classes of the soluble cytoplasmic mammalian glutathione S-transferases have been identified: alpha, kappa, mu, omega, pi, sigma, theta and zeta. This gene encodes a glutathione S-tranferase belonging to the alpha class. The alpha class genes, located in a cluster mapped to chromosome 6, are the most abundantly expressed glutathione S-transferases in liver. In addition to metabolizing bilirubin and certain anti-cancer drugs in the liver, the alpha class of these enzymes exhibit glutathione peroxidase activity thereby protecting the cells from reactive oxygen species and the products of peroxidation. [provided by RefSeq, Jul 2008] (NCBI Entrez Gene Database, 2939)
Link: https://ncbi.nlm.nih.gov/gene/2939
Set type: gene perturbation
Association: gene-gene associations by differential expression of gene A following perturbation of gene B
Measurement: gene expression by L1000 assay

Increased expression (249):
GNAS FEZ1 DIPK1A LGALS3BP PCNA XIC NLRP2 TRIM22 IKBKE CHP1 JCHAIN FXYD5 LAMB1 MAN1C1 GABRP TNFSF10 IFI16 SCPEP1 CTSB S100A10 NID1 GPX1 SERPINA1 C3 PRKCA
TNS3 TLCD3A FBLN1 RBPMS SMC1A ARHGDIB GSTP1 SPARC RGS1 SCD5 COL6A1 GSPT2 WASHC4 LOXL2 SIRT3 ISL1 MSLN ANPEP IGFBP6 SERPINB9 GPRC5A KRT7 OLFM4 SRGN PRDX2
PDE4A PSCA EFEMP1 TOX GABRE ICOS BST2 PLAAT4 JAG1 CTSC EIF2S3 FN1 CXCL10 HOXB2 FAM13A RGS13 KCNJ16 CD74 CAVIN3 LUM MSMB TCN1 TMEM35A COL9A3 IFI27
LIMA1 CD53 SLC2A1 LGALS13 GPNMB TGM2 GBP1 LTF WIPF1 POLR2D HSPA1A ARNT2 PDZD2 SORBS2 FXYD3 HK2 MX1 SFRP1 MAL AKT3 RGS4 ZFAND5 CXCL13 HEY1 RPS27L
SMCO4 HLA-F POU2AF1 ID3 DMD PLLP XPO7 CX3CL1 CLDN10 TFCP2 MAGEA3 SLC2A3 KRT15 PDE8B JAM3 LAMC1 LPAR6 ATP9A KRT13 MCAM VAMP1 CD40 TMX4 NR2F1 HGF
ASAP1 STOM GM2A KRT18 PRNP MEIS2 GBP2 PGBD5 TMEM255A SPOCK1 AVPI1 SRPX AKAP12 MUC5AC SCNN1A MID1 SAMSN1 SLC16A4 PPFIBP2 TMT1A ALDH1A1 OCRL STXBP6 ADAM19 HLA-DPA1
NANOG KCTD12 PLTP PLS3 MAF MSN CNN2 MS4A3 CMPK1 CEACAM7 L1CAM IGSF3 LRRN3 ACD UTP14A RBM34 BCAP31 COL4A6 IFI44L TLE4 CHEK1 DCHS1 PNMA8A MOXD1 PMP22
SLC16A5 MMD BTG3 FGFR3 LGALS3 AXL MET MAGED1 CETN2 PHLDA1 KIF20A COX7A2 LPXN MXRA7 SPRR3 CFB MAMLD1 MIA IRAK3 ALDH9A1 GPI STS RNF128 EHBP1 BSG
ENGASE ORC1 UXT IFIT3 DSTN RFX5 PNMA2 ALDH3B1 MUC5B PHC1 C7 MTMR11 PLAAT3 CTSE SH3BGRL3 FGA ST6GAL1 HILPDA CD70 AUH SLC6A8 WFDC1 DNAJA3 MFGE8 IFITM3
DDR2 COL5A2 ELF1 SOX11 PAK3 SLC25A46 GPX4 CIAPIN1 MICAL1 SPIB OAS2 SHC1 MDFIC UBE2L6 PSMB8 ADI1 SLC25A6 EFR3A ADD3 PTN PARN HLA-B CYP4B1 FDX1

Decreased expression (250):
MAP7, PRR7, BLTP2, TDO2, TNNT1, PDLIM3, TSPYL5, NFATC3, ACTA1, SLC39A6, SLN, SLC38A1, GUCY1A1, RNASE1, MMP3, TNNI2, TTN, OXTR, ARHGAP29, PTGS2, TNNC1, MB, ENO3, PTP4A3, MYL2,
TXNIP, PPBP, ABHD6, ESR1, SCUBE2, CLGN, MYH2, IRX5, MYBPC1, SPARCL1, TNNC2, CXCL3, STEAP1, TNNI1, GREB1, DNAJC12, AZGP1, FAM30A, CKM, FABP4, PLA2G2A, F2RL1, NBPF10, ENPP1, COQ8A,
DKFZP586I1420, KLHL41, SCGB2A2, MYL1, TFF3, IRS1, PF4, MYBPC2, MBL2, HSPA2, SMPX, AMDHD2, DLK1, CD300A, LPCAT1, RAB25, CSRP3, GSTM3, NOTCH2NLA, TNFAIP6, AKR1C3, EMX2, YBX3, AQP1, HBS1L,
KLK5, MLF1, ERMP1, KRAS, TBC1D9, EMP2, ACTN2, ENPEP, ASCL1, EPHA4, ARID4A, HMGB1, CD1E, TIMM22, KCNE4, NFE2L2, MYL11, NOTCH3, CXCL5, SPON2, EIF1AY, IKZF1, ARG1, EREG, TFF1,
BID, FLNC, GUCY1B1, CXCL8, DDAH1, PERP, DIRAS3, RCAN1, HOPX, CHRNA1, DNAJB6, ZIC1, DSP, ENPP4, AGTR1, KLK6, MYOT, ATP2B1, MAPT, MEF2C, AIF1, H2AZ2, FCN1, CALML3, MAP3K5,
CPE, F12, SPRY1, LST1, TNNT3, G0S2, PKP2, HBB, CLEC3B, THBS4, CLIC5, CASP10, NKG7, TM7SF2, ACTC1, CXCL1, TTC39A, CALML5, EFNB2, CPVL, WIF1, PALLD, PYGM, FGFR1, CRABP2,
NOVA1, S100A9, FCER1A, TEX30, SRSF10, SVIL, CLIC2, NAV3, HOMER1, ERBB4, ME1, LMO2, DKK4, ALCAM, JUP, OLFM1, RB1, PDCD2, GALNT10, TGFBR3, MYH1, CLIC1, ECI2, CYB5R1, NUP107,
PON3, TMEM14B, CLDN3, SLC7A11, HSD11B1, PPP1R14B, TYROBP, HSPA4L, RPS4Y1, ATP2A1, ALDH1A2, HP, TPM3, TRAPPC8, COX6A2, ATP2A3, TMEM38B, FBXO3, AREG, RAP1GAP2, HSF2, PPM1A, ICA1, SCGB1D2, TOM1L1,
YEATS4, TPBG, MGAT4A, FOXA1, DSC1, KLF3-AS1, SGCG, AHNAK, CMTR1, MED13L, LRCH4, GBE1, CELF1, CALCRL, IFRD2, C11orf21, TSPAN7, GLB1L2, AP1M2, KRT23, PID1, HCK, DUSP13B, SLC47A1, SPRY4,
MYH7, CD36, SPRED2, MACROD1, RAPSN, PLAAT1, MYOZ2, ACKR3, FERMT2, ADGRA3, CLU, DHCR7, RRAGD, RFC5, PDPK1, P4HA1, MYH3, DDAH2, LAT2, PLA2G4C, VPS13A, RNF146, ADGRF5, TXNDC9, TSPAN12
